# CPC006 A549 6H-BRD-K43620258-80.0

Organism: Homo sapiens
Source: Enrichr library LINCS L1000 Chem Pert
Set type: genes differentially expressed after treatment with a drug or compound
Resource: https://clue.io/

Up-regulated or higher (95):
- MARK1 (microtubule affinity regulating kinase 1)
- RAB11FIP2 (RAB11 family interacting protein 2)
- ZNF586 (zinc finger protein 586)
- HLTF (helicase like transcription factor)
- KCNQ2 (potassium voltage-gated channel subfamily Q member 2)
- EDA (ectodysplasin A)
- CEP104 (centrosomal protein 104)
- CAV2 (caveolin 2)
- DGCR11 (DiGeorge syndrome critical region gene 11)
- FBXL12 (F-box and leucine rich repeat protein 12)
- ZNF783 (zinc finger protein 783)
- JPT2 (Jupiter microtubule associated homolog 2)
- UBQLN2 (ubiquilin 2)
- ARHGAP19 (Rho GTPase activating protein 19)
- ZPBP (zona pellucida binding protein)
- MPC2 (mitochondrial pyruvate carrier 2)
- GLRA3 (glycine receptor alpha 3)
- KIRREL1 (kirre like nephrin family adhesion molecule 1)
- GPR107 (G protein-coupled receptor 107)
- RAD50 (RAD50 double strand break repair protein)
- ZNF84 (zinc finger protein 84)
- ZWILCH (zwilch kinetochore protein)
- PHKB (phosphorylase kinase regulatory subunit beta)
- NHLRC2 (NHL repeat containing 2)
- HSPH1 (heat shock protein family H (Hsp110) member 1)
- MARS1 (methionyl-tRNA synthetase 1)
- ZNF148 (zinc finger protein 148)
- UBE2C (ubiquitin conjugating enzyme E2 C)
- DICER1 (dicer 1, ribonuclease III)
- HAVCR1 (hepatitis A virus cellular receptor 1)
- ZNRF4 (zinc and ring finger 4)
- RPAIN (RPA interacting protein)
- HLF (HLF transcription factor, PAR bZIP family member)
- REEP5 (receptor accessory protein 5)
- ZNHIT6 (zinc finger HIT-type containing 6)
- CLDN7 (claudin 7)
- LMO4 (LIM domain only 4)
- ITM2B (integral membrane protein 2B)
- HNF4G (hepatocyte nuclear factor 4 gamma)
- MAP4K5 (mitogen-activated protein kinase kinase kinase kinase 5)
- AP1S1 (adaptor related protein complex 1 subunit sigma 1)
- ADH5 (alcohol dehydrogenase 5 (class III), chi polypeptide)
- CCND2 (cyclin D2)
- DTNA (dystrobrevin alpha)
- EI24 (EI24 autophagy associated transmembrane protein)
- TAF1A (TATA-box binding protein associated factor, RNA polymerase I subunit A)
- NOX4 (NADPH oxidase 4)
- NPBWR2 (neuropeptides B and W receptor 2)
- PMP22 (peripheral myelin protein 22)
- ZP2 (zona pellucida glycoprotein 2)
- TRIM13 (tripartite motif containing 13)
- BSPRY (B-box and SPRY domain containing)
- JHY (junctional cadherin complex regulator)
- ODR4 (odr-4 GPCR localization factor homolog)
- NR2F6 (nuclear receptor subfamily 2 group F member 6)
- TG (thyroglobulin)
- NOS3 (nitric oxide synthase 3)
- WSB1 (WD repeat and SOCS box containing 1)
- HOMER2 (homer scaffold protein 2)
- CACNG4 (calcium voltage-gated channel auxiliary subunit gamma 4)
- ZNF33B (zinc finger protein 33B)
- GPR22 (G protein-coupled receptor 22)
- PROM1 (prominin 1)
- CAV1 (caveolin 1)
- ZRSR2 (zinc finger CCCH-type, RNA binding motif and serine/arginine rich 2)
- KCNJ12 (potassium inwardly rectifying channel subfamily J member 12)
- TAX1BP1 (Tax1 binding protein 1)
- HSP90B1 (heat shock protein 90 beta family member 1)
- ZNHIT2 (zinc finger HIT-type containing 2)
- AK2 (adenylate kinase 2)
- AAGAB (alpha and gamma adaptin binding protein)
- IGHM (immunoglobulin heavy constant mu)
- MAPKBP1 (mitogen-activated protein kinase binding protein 1)
- PTPN21 (protein tyrosine phosphatase non-receptor type 21)
- ARID5B (AT-rich interaction domain 5B)
- PSMA2 (proteasome 20S subunit alpha 2)
- ZNHIT1 (zinc finger HIT-type containing 1)
- CA3 (carbonic anhydrase 3)
- PTPRJ (protein tyrosine phosphatase receptor type J)
- MMP1 (matrix metallopeptidase 1)
- HSPA1L (heat shock protein family A (Hsp70) member 1 like)
- MAPRE3 (microtubule associated protein RP/EB family member 3)
- GCLC (glutamate-cysteine ligase catalytic subunit)
- OGT (O-linked N-acetylglucosamine (GlcNAc) transferase)
- HEMK1 (HemK methyltransferase 1, mitochondrial release factors N(5)-glutamine)
- LAP3 (leucine aminopeptidase 3)
- NPHP4 (nephrocystin 4)
- ZNF93 (zinc finger protein 93)
- HNRNPD (heterogeneous nuclear ribonucleoprotein D)
- TCF7L2 (transcription factor 7 like 2)
- GLP2R (glucagon like peptide 2 receptor)
- MTMR2 (myotubularin related protein 2)
- RARB (retinoic acid receptor beta)
- NPRL3 (NPR3 like, GATOR1 complex subunit)
- CACNG5 (calcium voltage-gated channel auxiliary subunit gamma 5)

Down-regulated or lower (106):
- AIMP2 (aminoacyl tRNA synthetase complex interacting multifunctional protein 2)
- COBLL1 (cordon-bleu WH2 repeat protein like 1)
- ASS1 (argininosuccinate synthase 1)
- DAXX (death domain associated protein)
- EXT2 (exostosin glycosyltransferase 2)
- GTF2E2 (general transcription factor IIE subunit 2)
- ARHGAP33 (Rho GTPase activating protein 33)
- CHN2 (chimerin 2)
- ASB1 (ankyrin repeat and SOCS box containing 1)
- DHRS2 (dehydrogenase/reductase 2)
- PPIE (peptidylprolyl isomerase E)
- APC (APC regulator of Wnt signaling pathway)
- ZMIZ1 (zinc finger MIZ-type containing 1)
- TRIM2 (tripartite motif containing 2)
- RXYLT1 (ribitol xylosyltransferase 1)
- AP3S2 (adaptor related protein complex 3 subunit sigma 2)
- ATF4 (activating transcription factor 4)
- CAPN1 (calpain 1)
- PDLIM1 (PDZ and LIM domain 1)
- KDSR (3-ketodihydrosphingosine reductase)
- GAP43 (growth associated protein 43)
- ARHGAP28 (Rho GTPase activating protein 28)
- CCND3 (cyclin D3)
- STAT5B (signal transducer and activator of transcription 5B)
- SMC4 (structural maintenance of chromosomes 4)
- NELFB (negative elongation factor complex member B)
- RECK (reversion inducing cysteine rich protein with kazal motifs)
- DNPH1 (2'-deoxynucleoside 5'-phosphate N-hydrolase 1)
- ABCD1 (ATP binding cassette subfamily D member 1)
- CLUL1 (clusterin like 1)
- DAAM2 (dishevelled associated activator of morphogenesis 2)
- HK2 (hexokinase 2)
- SOCS2 (suppressor of cytokine signaling 2)
- EED (embryonic ectoderm development)
- ESRRA (estrogen related receptor alpha)
- SATB1 (SATB homeobox 1)
- BDKRB1 (bradykinin receptor B1)
- EVA1B (eva-1 homolog B)
- LSM5 (LSM5 homolog, U6 small nuclear RNA and mRNA degradation associated)
- BIRC2 (baculoviral IAP repeat containing 2)
- GPLD1 (glycosylphosphatidylinositol specific phospholipase D1)
- DEPDC5 (DEP domain containing 5, GATOR1 subcomplex subunit)
- EXOC2 (exocyst complex component 2)
- PIERCE1 (piercer of microtubule wall 1)
- F10 (coagulation factor X)
- GGTLC2 (gamma-glutamyltransferase light chain 2)
- INTS15 (integrator complex subunit 15)
- CACNA1I (calcium voltage-gated channel subunit alpha1 I)
- CKLF (chemokine like factor)
- COIL (coilin)
- BABAM2 (BRISC and BRCA1 A complex member 2)
- FGF20 (fibroblast growth factor 20)
- COPB2 (coat protein complex I subunit beta 2)
- ACAT1 (acetyl-CoA acetyltransferase 1)
- CDKN2A (cyclin dependent kinase inhibitor 2A)
- PRKACA (protein kinase cAMP-activated catalytic subunit alpha)
- APOC2 (apolipoprotein C2)
- CYP20A1 (cytochrome P450 family 20 subfamily A member 1)
- KIF14 (kinesin family member 14)
- COG7 (component of oligomeric golgi complex 7)
- ERAL1 (Era like 12S mitochondrial rRNA chaperone 1)
- ERN1 (endoplasmic reticulum to nucleus signaling 1)
- ZNF274 (zinc finger protein 274)
- FBXO5 (F-box protein 5)
- AMZ2 (archaelysin family metallopeptidase 2)
- CHEK2 (checkpoint kinase 2)
- ICAM1 (intercellular adhesion molecule 1)
- DDR1 (discoidin domain receptor tyrosine kinase 1)
- CSTF1 (cleavage stimulation factor subunit 1)
- ADD3 (adducin 3)
- ELP5 (elongator acetyltransferase complex subunit 5)
- HAGH (hydroxyacylglutathione hydrolase)
- SUGCT (succinyl-CoA:glutarate-CoA transferase)
- CXCR3 (C-X-C motif chemokine receptor 3)
- CASP2 (caspase 2)
- FKBP14 (FKBP prolyl isomerase 14)
- NGRN (neugrin, neurite outgrowth associated)
- TVP23B (trans-golgi network vesicle protein 23 homolog B)
- GCAT (glycine C-acetyltransferase)
- WDTC1 (WD and tetratricopeptide repeats 1)
- CALCB (calcitonin related polypeptide beta)
- ACTL7A (actin like 7A)
- ADAMTS2 (ADAM metallopeptidase with thrombospondin type 1 motif 2)
- YJU2 (YJU2 splicing factor homolog)
- SGCB (sarcoglycan beta)
- ETS2 (ETS proto-oncogene 2, transcription factor)
- C2 (complement C2)
- CCT3 (chaperonin containing TCP1 subunit 3)
- CEP83 (centrosomal protein 83)
- FAHD2A (fumarylacetoacetate hydrolase domain containing 2A)
- FAM114A2 (family with sequence similarity 114 member A2)
- FDFT1 (farnesyl-diphosphate farnesyltransferase 1)
- ASAP3 (ArfGAP with SH3 domain, ankyrin repeat and PH domain 3)
- PGAP4 (post-GPI attachment to proteins GalNAc transferase 4)
- UBE2J1 (ubiquitin conjugating enzyme E2 J1)
- CTNND1 (catenin delta 1)
- ADGRB3 (adhesion G protein-coupled receptor B3)
- EFNB1 (ephrin B1)
- DNAJB6 (DnaJ heat shock protein family (Hsp40) member B6)
- VCAN (versican)
- EDN1 (endothelin 1)
- SPDEF (SAM pointed domain containing ETS transcription factor)
- EXOC7 (exocyst complex component 7)
- BRD4 (bromodomain containing 4)
- FBXO38 (F-box protein 38)
- HAUS7 (HAUS augmin like complex subunit 7)
